Organism: Homo sapiens
Source: Enrichr library RummaGEO DrugPerturbations 2025
Set type: genes differentially expressed after treatment with a drug or compound
Resource: https://rummageo.com/

Up-regulated or higher (38):
- FABP5 (fatty acid binding protein 5)
- CENPW (centromere protein W)
- GSG1L2 (GSG1 like 2)
- CACNA1C (calcium voltage-gated channel subunit alpha1 C)
- MACROH2A1 (macroH2A.1 histone)
- SIPA1L2 (signal induced proliferation associated 1 like 2)
- ACE (angiotensin I converting enzyme)
- SMKR1 (small lysine rich protein 1)
- NFKBID (NFKB inhibitor delta)
- FCER1A (Fc epsilon receptor Ia)
- ABCC3 (ATP binding cassette subfamily C member 3)
- SLC7A8 (solute carrier family 7 member 8)
- LY6G5B (lymphocyte antigen 6 family member G5B)
- GPR68 (G protein-coupled receptor 68)
- BTNL9 (butyrophilin like 9)
- CYP1B1 (cytochrome P450 family 1 subfamily B member 1)
- RREB1 (ras responsive element binding protein 1)
- DMBX1 (diencephalon/mesencephalon homeobox 1)
- SRXN1 (sulfiredoxin 1)
- MIDEAS (mitotic deacetylase associated SANT domain protein)
- SERPINE1 (serpin family E member 1)
- PDE7B (phosphodiesterase 7B)
- ATP1B2 (ATPase Na+/K+ transporting subunit beta 2)
- XYLT1 (xylosyltransferase 1)
- SFPQ (splicing factor proline and glutamine rich)
- SPEGNB (SPEG neighbor)
- WNT4 (Wnt family member 4)
- AIFM2 (AIF family member 2, ferroptosis suppressor)
- FUS (FUS DNA/RNA binding protein)
- MIDN (midnolin)
- ACBD7 (acyl-CoA binding domain containing 7)
- ANXA5 (annexin A5)
- CD1E (CD1e molecule)
- SLC22A13 (solute carrier family 22 member 13)
- CHKA (choline kinase alpha)
- LOC107987479 (cytochrome P450 2D6)
- RRP1B (ribosomal RNA processing 1B)
- TDRD6 (tudor domain containing 6)

Down-regulated or lower (32):
AARD, BDH2, BMPR1A, C1QTNF5, C9orf57, CAPN12, CD48, CDC42EP5, CFAP57, CFI, CYP4F8, DERL1, ERICH5, FADS2, FMN1, GK, GLI1, ICAM1, IRF6, KLK13, LRIT3, LUZP4, MCTP2, NIT1, OBSL1,
RAB11A, RALGPS2, RUBCNL, SPACA3, TMEM41B, UBQLN2, ZNF157

Gene list: GSE210476 9 V 5 RUTAECARPINE HUMAN
Study: GSE210476
